mifepristone mus musculus gpl6887 gse39270 chdir
Mus musculus, Enrichr library Drug Perturbations from GEO 2014

Study: GSE39270
Set type: genes differentially expressed after treatment with a drug or compound
Resource: http://www.ncbi.nlm.nih.gov/geo/

Up-regulated or higher (188):
Aard, Acta2, Actb, Actn1, Ak3, Akap12, Appbp2, Arl8a, Arln, Atox1, Atp1a1, Atp1b1, Atp5mj, Atp5po, Bace2, Bex3, Brd2, Calu, Cavin3, Cbx3, Ccn5, Ccnd2, Cd81, Cd8b1, Cdca3,
Cdk6, Cers2, Clu, Cnot6, Col8a2, Coro1c, Cox7c, Cox8a, Ctnnb1, Ctsa, Ctse, Dad1, Dbi, Ddx17, Dlk1, Dner, Dnttip1, Dstn, Edf1, Eif1, Eif1-ps3, Eif4h, Eif5, Elob, Ext2,
Fads1, Fnbp1, Fscn1, Fstl1, Fth1, Ftl1, Fto, Glg1, Gm6548, Gm8894, Gna13, Gnai2, H2ac10, H2ac12, H2ac13, H2ac15, H2ac20, H2ac22, H2ac7, H2az1, H2az2, H2bc11, H2bc6, H2bc7, H2bc9,
H3f3b, Hint1, Hmgn2, Hnrnpab, Hsp90ab1, Hsp90b1, Hspa8, Igfbp2, Igfbp3, Igfbp5, Lamc1, Lamp1, Lasp1, Lgals1, LOC100045999, Map4k4, Mid1ip1, Morf4l2, Mprip, Mrps6, mt-Cytb, Psap, Myl6, Ncam1, Ndfip1,
Ndn, Ndst1, Ndufc1, Nfib, Nfix, Nisch, Nme7, Ntrk2, Nuak2, Oaz1, Olig1, Oxct1, P4hb, Palld, Pbk, Pbxip1, Pcbp1, Pcbp2, Ppia, Prc1, Prdx1, Psmb6, Ptprs, Pmp22, Rab14,
Rab29, Rbbp7, Rcan2, Rnaset2b, Rpl11, Rpl18a, Rpl23, Rpl27a, Rpl28, Rpl29, Rpl35a, Rpl37a, Rpl38, Rpl39, Rpl5, Rpl8, Rplp1, Rps13, Rps14, Rps18, Rps19, Rps21, Rps27, Rps28, Rps29,
Rps7, Rps9, Rtn1, Sae1, Schip1, Scrn1, Sec13, Selenoh, Serf2, Slc22a23, Slc4a4, Sod1, Tagln, Tagln2, Tmsb10, Tnc, Tomm7, Tpm1, Tspan7, Tuba1a, Tubb4b, Uba1, Ubb, Ubb-ps, Ubc,
Ubg, Uba52, Uqcrc2, Vcl, Vcp, Vdac1, Vdac3, Wdr1, Wnk1, Wwc1, Wwc2, Ybx1, Zbtb20

Down-regulated or lower (193):
Ogn, Hibadh, Btf3, Wdr1, Ppp2ca, Pon2, Stt3b, Ldb1, Slc2a1, Tmed10, Nptn, Lgals3, Syt11, Fxyd6, Tmem50a, Igfbp7, Pdpn, Laptm4a, Sox9, Sat1, Cdk2ap1, Tnfrsf12a, Gpx4, Atp5f1c, Fubp3,
Rab11b, Emc10, Cd59a, Zfp219, Tubb2b, Rps17, Cstb, Acot1, Rps4x, Pfdn5, Nfyc, Vps35, Atp6v1e1, Dctn2, Rtl8a, Hacd3, Rtraf, 2310033F14Rik, Psma5, Dbp, Cotl1, Igfbp2, Mt3, Coxfa4, Rpl10a,
H2-D1, Rpl37, Arglu1, Ccnd1, Lrpap1, Tbca, Pdlim4, Mapre1, Ctnna1, Ecrg4, Psap, Npc1, Tsnax, Rps26, Hspb6, Serinc1, Kif1a, Ddah1, Prkcsh, Tmbim6, Serpina3n, Arpc5, Atp5if1, Rpl23, Zfp36l1,
Nras, Eef1g, Ndufa13, Eef1a1, Cetn3, Zcchc18, Selenot, Zfyve21, Fbxo2, H2ac19, Etfa, Tsen34, Dpysl2, Igf2, Ccn2, Bag3, Septin2, Vps28, Tcf4, Gapdh, Prr13, Atp5f1b, Matr3, Slc6a6, Lamtor4,
Atp5mc3, Tpi1, Anxa3, Aurkaip1, Suds3, Bscl2, Sumo1, Aldoc, S100a11, Polr2l, Epb41l3, Ndufa9, Myl12b, F2r, Ttyh1, Erh, Sdcbp, Psma3, Mfge8, Slc25a5, Eif4a2, Capzb, Vti1b, Tmsb4x, B2m,
Sparc, Igfbp5, Ech1, Krtcap2, Drap1, Mlf2, Ociad1, Adnp, Ifitm3, Grina, Serpinf1, Smim48, Hmgn3, Rps8, Acta2, Asah1, Mras, Slc1a3, Sfxn1, Lypla2, mt-Nd4, Ckb, Adk, Dync1i2, Hnrnpc,
Npm1, Zwint, Rps11, Gja1, Spop, Ptbp1, Lamp2, Ppic, Scg5, Luc7l3, Ccdc85b, Apoe, Tmem256, Rps24, Atp6ap2, Prdx4, Rhbdf1, Plec, Mfsd2a, Pigx, Higd2a, Spcs1, Rps2, Gabarap, Metrn,
Lmo4, Nacc2, Prnp, Eif3i, Cnih4, Wbp2, Rlim, Psmc2, Ndufa10, Rps20, Cpe, Prxl2a, Atp5mf, H1f2, Cbfb, Prmt1, Meis2, G3bp2
